# CRCGN015_HEPG2_48H:I22

Organism: Homo sapiens
Source: Harmonizome dataset Carcinogenome Chemical Perturbation Carcinogenicity Signatures
Set type: small molecule perturbation
Association: gene-small molecule perturbation associations by differential expression of gene following small molecule perturbation
Measurement: gene expression by L1000 assay

tryptophan 100.97 um perturbation at 48 h in HEPG2 (Carcinogenome)

Increased expression (192):
GNAI1 CEMIP2 WDR7 MVP EXOC1 VAT1 CDPF1 MICAL1 RAP1GAP TSPAN3 SNX7 NUDT9 CYTH1 TNFRSF21 H2BC21 POLD4 HSD17B11 RABAC1 OSGIN1 HABP4 SQSTM1 RALB TMEM50A DHRS7 WASHC3
TSKU DYNC1I2 SQOR LPGAT1 NPTN YPEL5 TP53I3 ITFG1 HMOX1 BAMBI RHOC TCN2 APBB1 IFFO1 RNF111 ARID5A SERPINB6 TRIP4 SPG11 OSTF1 CTSO FPGS FRMD4B SPINK2 H2AC19
ALDH3A1 MYH9 SHC2 VLDLR SDCBP SLC38A10 NAGLU ETFB KCTD17 ELAPOR1 DUSP6 NR1H2 FAM174B ZFAND5 ANKRA2 FAH MIDEAS LGALS9C TMEM14A ATOSB IRF2 TXNRD1 SERPINE1 STBD1 FKBP1B
GCLC DRAP1 CYP1A1 TDRD7 BECN1 TIPARP IKBKB ENTPD3 TRPV2 HSD17B14 UBE2L6 SHFL TMEM165 REXO2 CST4 BMP4 TRIM11 PPIC ARL6IP5 IFI35 INPP1 CST1 TLR4 KIF3C KIFAP3
RNF103-CHMP3 DYNC1LI1 CCDC86 CTSE HOXB3 RNF103 FHL2 KLF2 TNK1 APOL1 SLC67A1 ATP6V1H CYP17A1 VOPP1 ZFP36 WASHC4 SPATA20 NXF3 MAPK13 CST2 CCL15 STX8 SRC PPARG PARP3
ACVR1 TMEM106B TMEM53 RAB11FIP5 ABHD4 TMEM35A VPS4B GTF2B CEP112 ARPIN-AP3S2 AAMDC CLBA1 OPTN APOL2 FOXA2 MMRN1 ITPKC CYP11B2 TNFRSF1A GIT1 SSTR3 STX12 GBE1 RAB11A TM4SF20
CTSB MYO5A TRIOBP ARL8B HECTD3 CARD10 MLPH METTL25B WFDC2 ATF3 GDI1 CSRNP2 RSU1 LOC127933115 DKK4 FKBP6 SMPDL3A PARP4 ACOT9 CYFIP1 TRADD ZBTB22 RANGRF VPS9D1 PLEKHB2
RRAGC TBX3 GSDME N4BP2L1 SOX4 NMI SLC37A1 PBXIP1 FGF9 TMEM35B LMNA SERINC1 TNPO1 RUSF1 RNF128 RTCA UNC93B1

Decreased expression (354):
APOH, PLK1, PECR, OIP5, UBE2C, APOA2, KIF20A, AUNIP, MYBL2, ATAD2, NUP85, KIF4A, CDT1, NCAPD2, BIRC5, SPC25, EXO1, CDC45, CEBPA, NUP93, TRIP13, DEPDC1, CDCA8, HMGN2, CCNA2,
CDC25C, MCM10, CDCA3, FEN1, TPX2, FOXM1, DDX56, GGCT, CCNB2, RACGAP1, VDAC1, TDP1, HAT1, MIS18A, SPAG5, ASF1B, CCNF, RFC4, TBP, BORA, LSM5, DSCC1, MKI67, CENPA, HJURP,
SRMS, MRPS2, LSM3, CDC20, LSM6, UBAC1, TAF5, RFC3, S100P, B4GAT1, NOLC1, NDC1, GID8, MAD2L1, FANCC, HMGA2, NEK2, FBXO5, STMN1, KIF18A, CDC6, CDK1, AURKB, KIF14, MCM3,
NCAPG2, MCM7, CDK4, MRPL16, PTTG1, RAD54L, TK1, KIF22, FANCG, FBL, PPIH, DBF4, NUDT21, ENOPH1, NUSAP1, POLR1G, ASPM, PYDC1, DDX19B, H2AZ2, SMC3, TTK, PIMREG, TCOF1, TRMT5,
KIF18B, RFC2, PSMC3, BRCA1, E2F1, UXT, PTGES3, TROAP, PSMG1, NUP155, DLGAP5, KIF11, NDC80, SPDL1, CSE1L, CCNB1, SLC37A4, RFWD3, GINS2, ERCC6L, PSRC1, CEBPG, PARP1, NCAPH, ANP32B,
CDC23, CEBPZ, PRC1, TMEM243, ZBTB39, DHFR, NELFCD, SLCO4A1, KIF15, CHAF1B, MRPL11, SNRPF, MIMS2, NHLRC2, HMMR, NUTF2, SHCBP1, DENND1A, SLC25A13, VRK1, PGM1, NUDT15, SLC29A2, SSRP1, NOL9,
POLE, EIF3J, XPO7, LARP1, PHF10, PROSER1, KIFC1, CNOT9, EMP2, SENP2, EIF3B, MTERF3, TMEM97, MSH2, POLE3, EXOSC8, TFDP1, FAF1, LBR, GDPD5, POLR3K, ARHGAP11A, SKI, ATP5IF1, USP1,
UCHL5, PA2G4, MYO19, CKS1B, REXO5, FANCI, MED28, LMNB1, NUDT1, NSD2, TMPO, PTMA, PAGR1, ELOVL6, HAUS7, PM20D1, ALDOC, NCAPD3, CHURC1-FNTB, PBK, VAV3, SORL1, POM121C, CLN6, TXLNG,
COQ3, ADNP, EIF4G1, PRRC2B, PAXIP1, SNRNP25, PLK4, GTSE1, THAP11, POLR1E, DKC1, HSPD1, TEDC2, RAD51AP1, SETD6, SDF2L1, HMGB2, ARHGAP19, TMEM267, SDHB, ABI2, RECQL4, CENPS-CORT, IFITM1, DNA2,
AGO2, TMEM258, PLAGL2, HELLS, HDAC3, NOC2L, SUZ12, WDR76, GTF3C4, CTCF, SESN1, NAE1, BNIP3, CHAF1A, MGMT, MRTO4, AURKA, CDK2, THG1L, CHRNA5, PSMD11, SUV39H1, NUP160, DTYMK, POMZP3,
SLC7A6, RPA3, CCDC59, SEH1L, GPHN, CD320, ZWINT, SLC2A4RG, KNTC1, FIRRM, RRM1, ESPL1, BLM, NASP, POP7, RCC1, CRLF3, HOXC10, SPOUT1, DDX19A, SKA1, PAICS, C5, POLR2D, CCDC85C,
EDC4, MCM5, DDX10, SIPA1L1, HMGB1, NHP2, COIL, PRKRA, KIF23, TLE3, BUB1, DHCR7, TEAD4, CENPI, PSAT1, EIF4EBP1, PRMT5, COQ7, ADGRE3, CDCA4, TOP2A, U2SURP, PDCD5, AFG2B, MTHFD2,
QSER1, COASY, SF3A3, BRD7, HMBS, MCM4, SHMT1, ENTR1, MAP4K4, DCLRE1A, PMPCA, DELE1, POLR1A, NEIL3, SRP9, POLK, CEP57, DONSON, SFMBT1, S100B, TBL1X, BRIX1, MYC, S100A4, CDC25A,
HBQ1, MTFR1, AATF, FANCA, BAG4, RAD21, BRAF, ISOC1, ARPC5L, JPT2, POLA2, ARF1, FOXRED2, TAF4B, GMEB2, PHTF2, DNAJC9, NEMP1, HOXB9, TCERG1, AHCTF1, CKAP2, CASP8AP2, PTDSS1, LOC124905743,
UBXN8, USP39, DUS1L, TBC1D10C
